# CRCGN015_MCF10A.WT.HP_24H:J08

Organism: Homo sapiens
Source: Harmonizome dataset Carcinogenome Chemical Perturbation Carcinogenicity Signatures
Set type: small molecule perturbation
Association: gene-small molecule perturbation associations by differential expression of gene following small molecule perturbation
Measurement: gene expression by L1000 assay

ethinyl estradiol 33.1 um perturbation at 24 h in MCF10A.WT.HP (Carcinogenome)

Increased expression (26):
- ICAM3 (intercellular adhesion molecule 3)
- HOXA5 (homeobox A5)
- EAPP (E2F associated phosphoprotein)
- AGR2 (anterior gradient 2, protein disulphide isomerase family member)
- CNPY3 (canopy FGF signaling regulator 3)
- HBA1 (hemoglobin subunit alpha 1)
- SH3BP5 (SH3 domain binding protein 5)
- PPARG (peroxisome proliferator activated receptor gamma)
- NRIP1 (nuclear receptor interacting protein 1)
- VGLL4 (vestigial like family member 4)
- ACAA1 (acetyl-CoA acyltransferase 1)
- DHRS2 (dehydrogenase/reductase 2)
- MBIP (MAP3K12 binding inhibitory protein 1)
- WIF1 (Wnt inhibitory factor 1)
- RRS1 (regulator of ribosome synthesis 1)
- SYNGAP1 (synaptic Ras GTPase activating protein 1)
- COMP (cartilage oligomeric matrix protein)
- ECD (ecdysoneless cell cycle regulator)
- GRWD1 (glutamate rich WD repeat containing 1)
- SCFD1 (sec1 family domain containing 1)
- ABHD4 (abhydrolase domain containing 4, N-acyl phospholipase B)
- PDIA5 (protein disulfide isomerase family A member 5)
- POLE2 (DNA polymerase epsilon 2, accessory subunit)
- GET1 (guided entry of tail-anchored proteins factor 1)
- COQ8A (coenzyme Q8A)
- SLC75A1 (solute carrier family 75 member 1)

Decreased expression (23):
- NPDC1 (neural proliferation, differentiation and control 1)
- ETFB (electron transfer flavoprotein subunit beta)
- COG2 (component of oligomeric golgi complex 2)
- PSMB8 (proteasome 20S subunit beta 8)
- CCNB2 (cyclin B2)
- PIK3C2B (phosphatidylinositol-4-phosphate 3-kinase catalytic subunit type 2 beta)
- BPHL (biphenyl hydrolase like)
- HAT1 (histone acetyltransferase 1)
- TIMP1 (TIMP metallopeptidase inhibitor 1)
- TENT4A (terminal nucleotidyltransferase 4A)
- SCGB2A1 (secretoglobin family 2A member 1)
- SLC25A12 (solute carrier family 25 member 12)
- MBD1 (methyl-CpG binding domain protein 1)
- FARP2 (FERM, ARH/RhoGEF and pleckstrin domain protein 2)
- SOX17 (SRY-box transcription factor 17)
- SCYL3 (SCY1 like pseudokinase 3)
- TNNT1 (troponin T1, slow skeletal type)
- DYNC2I1 (dynein 2 intermediate chain 1)
- STX4 (syntaxin 4)
- KANSL3 (KAT8 regulatory NSL complex subunit 3)
- ASRGL1 (asparaginase and isoaspartyl peptidase 1)
- TAF5L (TATA-box binding protein associated factor 5 like)
- CEP72 (centrosomal protein 72)
